AC-54-FR31_1uM
Homo sapiens, Harmonizome dataset NIBR DRUG-seq U2OS MoA Box Gene Expression Profiles

Dose=1uM, Miglustat, Ceramide Glucosyltransferase Inhibitors;SGLT-3 Activators;alpha-Glucosidase Inhibitors;Pharmacological Chaperones targeting GAA, SLC5A4, UGCG (Novartis, 51634)

Link: https://pubchem.ncbi.nlm.nih.gov/compound/51634
Set type: drug perturbation
Association: gene-drug perturbation associations by differential expression of gene following drug perturbation
Measurement: gene expression by RNA-seq

Increased expression (7):
- MT2A (metallothionein 2A)
- SH3BGRL3 (SH3 domain binding glutamate rich protein like 3)
- MT1E (metallothionein 1E)
- FTL (ferritin light chain)
- ATF4 (activating transcription factor 4)
- MAFF (MAF bZIP transcription factor F)
- SERF2 (small EDRK-rich factor 2)

Decreased expression (4):
- MAGED1 (MAGE family member D1)
- HSD17B4 (hydroxysteroid 17-beta dehydrogenase 4)
- LAMTOR4 (late endosomal/lysosomal adaptor, MAPK and MTOR activator 4)
- NPC2 (NPC intracellular cholesterol transporter 2)
